BD-99-DU20_1uM
Homo sapiens, Harmonizome dataset NIBR DRUG-seq U2OS MoA Box Gene Expression Profiles

Dose=1uM, 2-(furan-2-yl)-4H-3,1-benzoxazin-4-one, Elastase inhibitor targeting CELA1 (Novartis, 296003)

Link: https://pubchem.ncbi.nlm.nih.gov/compound/296003
Set type: drug perturbation
Association: gene-drug perturbation associations by differential expression of gene following drug perturbation
Measurement: gene expression by RNA-seq

Increased expression (46):
TIMM8B, RPLP1, RPS28, RPL35, UQCR11, COX6B1, RPL18A, RPS21, FAU, RPS18, RPS10, ELOB, SELENOM, POLR2L, RPS19, TMEM258, C19orf33, RPS27, CENPX, C12orf57, MRPL57, PHPT1, LGALS1, APRT, NDUFA11,
ROMO1, MRPL52, FES, PSMG3, KRT81, MRPL41, CDC20, RPL36, YIF1B, RPS29, S100A6, COX5B, TSTD1, RPL27, RPL30, RPS14, RPLP2, RPL18, S100A9, SNRPD2, MICOS13

Decreased expression (10):
- TM9SF3 (transmembrane 9 superfamily member 3)
- CACUL1 (CDK2 associated cullin domain 1)
- HLA-B (major histocompatibility complex, class I, B)
- FAM53C (family with sequence similarity 53 member C)
- PAAF1 (proteasomal ATPase associated factor 1)
- PGM2 (phosphoglucomutase 2)
- SGO1 (shugoshin 1)
- DEDD2 (death effector domain containing 2)
- RNPS1 (RNA binding protein with serine rich domain 1)
- DBF4 (DBF4-CDC7 kinase regulatory subunit)
